Organism: Homo sapiens
Source: Enrichr library Disease Perturbations from GEO
Set type: genes differentially expressed in disease samples or models against controls
Resource: http://www.ncbi.nlm.nih.gov/geo/

Up-regulated or higher (347):
ABCC3, ABHD2, ACOT7, ACSL5, ACTN1, ACTN4, ADAM8, ADAR, ADGRE5, ADM, AHSA2P, AIM2, ALDOA, ANKRD13D, ANKRD9, ANXA11, ANXA3, AP1G2, APLP2, AREG, ARHGAP27, ARHGEF18, ARL4C, ARPC1B, ASAP2,
ATP11A, ATP1B1, ATP2A2, B4GALT4, BCL2L1, BCR, BLCAP, BST2, BTN3A3, C16orf54, C19orf33, C1GALT1, C8orf82, CALML4, CAPG, CASP8, CBX4, CCNK, CD55, CDC25B, CENPU, CES2, CHST11, CIMAP1B, CLSTN1,
CMPK2, CNOT11, CPSF1, CPT1A, CSTB, CTDSPL, CTTN, CXCL1, CXCL5, CYP4F3, CYSTM1, DDIT4, DDX60, DDX60L, DEDD2, DGAT1, DGKA, DHRS9, DNTTIP1, DPF2, DTX3L, DTYMK, DUSP5, DUSP6, DUSP7,
ECT2, EFHD2, EGLN3, EIF2AK1, ELF4, ELOVL1, ELOVL7, ENTREP3, EPSTI1, ERMP1, ERO1A, EZR, F11R, F5, F8A1, FAM156B, FBP1, FHIP1B, FRMD8, FUT2, FXYD5, GALE, GBP1, GBP2, GBP3,
GFUS, GNA15, GPBAR1, GPI, GPX2, GSK3B, GSTP1, GZMB, H1-0, H2AC18, H2AC6, H2BC12, H2BC12L, H2BC21, H2BC5, H2BC6, H2BC7, H3C10, HCAR3, HDAC1, HERC2, HEXIM1, HK1, HK2, HLA-B,
HLA-F, IER3, IER5, IFI35, IFI44L, IFI6, IFIT3, IFITM1, IGF2BP2, IGF2BP3, IL1R2, IL1RN, INF2, IRAK1, IRF1, IRF7, ISG15, ISG20, ITGB5, JPT1, KBTBD11, KCNE3, KCTD5, KDM2A, KDM5B,
KHDC4, KHSRP, KIF13B, KLF2, KLF4, LAMP3, LARP1, LCN2, LINC01002, LMO4, LMTK2, LOC100190986, LOC100507625, LOC100510649, LOC150776, LRP10, LRRC8A, LY6E, LY75, MARCKSL1, MARCO, MBD6, MCM5, MED25, MGAT4B,
MGLL, MICAL2, MICB, MMP9, MORC2, MREG, MRI1, MSL1, MVP, MX1, MX2, MXD1, MYO19, MYOF, NADSYN1, NCOA6, NCOR2, NDE1, NDRG1, NET1, NIPA1, NLRC5, NOL4L, NPIPB5, NREP,
NUP62, OAS1, OAS2, OASL, OSBPL2, OSBPL3, PAK1, PARP12, PARP14, PARP4, PARP9, PATL1, PCSK6, PDGFC, PDIA3, PDZK1IP1, PFKP, PGGHG, PGK1, PGP, PIEZO1, PKM, PKP2, PLAC8, PLAUR,
PLBD1, PLEC, PLOD3, PLP2, PLXNB2, PNKD, PNMA1, POLB, PRKD2, PRR13, PRRG4, PSMB8, PSMB9, PSME2, PTGS2, PYGB, RAB27B, RAB5IF, RAC1, RALA, RCOR1, RELA, RNASET2, RNF213, RNF44,
RNPEP, RSAD2, RUNX2, RUVBL2, S100A10, S100A4, S100A6, S100P, SAMD9, SAMD9L, SEMA4B, SFN, SFXN3, SH3KBP1, SIRT7, SLC12A7, SLC35A2, SLC39A11, SLC45A4, SLC52A2, SLC67A1, SLC6A6, SLC75A1, SLC7A1, SLC7A7,
SMAD3, SMARCA4, SMC4, SORD, SPINT2, SRRM2, SRRT, SSH1, SSH3, STAT1, STING1, STK24, STK26, STK39, SULT1A4, SYNGR2, SYTL1, TACC3, TAF4, TAGLN2, TAP1, TAP2, TAPBP, TCF7L2, TCIRG1,
TECPR1, TESC, TFRC, TIPE1, TMBIM1, TMC6, TMEM158, TMEM204, TMF1, TMOD3, TNFRSF10B, TNFRSF14, TNFSF4, TNK2, TOB1, TPD52, TPRG1L, TRAK1, TREM1, TRIM14, TRIP6, TSPO, TST, TTLL12, TUBA4A,
TYMP, UBA1, UBAC2, UBALD2, UBE2C, UBE2L6, UBE2V1, VASP, VDR, VEGFA, VPS37B, WARS1, WIPF2, XAF1, YEATS2, ZC3HAV1L, ZCCHC14, ZDHHC5, ZDHHC7, ZNF185, ZNF600, ZNFX1

Down-regulated or lower (253):
ABAT ABHD5 ACADM ACSL1 ACYP2 ADAP2 AGTPBP1 AIF1 AKAP7 AMY2B ANKRD28 ANKRD44 AOAH AP1S2 APBB1IP ARHGAP15 ARHGEF6 ARID5B ASNSD1 ATP23 ATP2B1 ATP8A1 BBIP1 BEX4 BORCS7
BTG2 C3AR1 C9orf72 CA4 CAB39L CAVIN2 CCR2 CD302 CD36 CD48 CD69 CDIP1 CDKN1C CELF2 CFD CLASP2 CLEC4A CLEC4E CLIC2 CLU CMTM2 CNST CPM CPQ CRADD
CREB5 CREBL2 CSF1R CSGALNACT1 CX3CR1 CYB5R4 CYP1B1 DOCK10 DOCK11 DPEP2 DTWD1 EAF2 EEIG2 EGF ENY2 EPB41L3 ETFDH ETFRF1 EVI2A EVI2B FAM229B FCER1A FCGR1BP FCGR1CP FCN1
FGL2 FHL1 FLI1 FPR1 GAB3 GABARAPL1 GADD45B GCOM1 GET1 GGTA1P GIMAP6 GIMAP7 GIMAP8 GLIPR1 GMFG GNAZ GNG2 GPR183 GPR27 GPR34 GPR65 GUCY1A1 GUCY1B1 HBA1 HBB
HDAC9 HDHD2 HHEX HINT3 HMGN3 HMOX1 HSDL2 IFT74 IL18RAP IL6R IL6ST INAFM2 INSIG1 IRAG2 ITGA4 ITPR1 KAT2B KAT6B KLF11 KLHL5 LAT2 LGALS2 LIMS3 LINC00667 LMO2
LOC100129550 LOC100505584 LOC100507448 LOC100510692 LOC283070 LOC389834 LRMDA LRRC8C LRRK2 LST1 LY86 LY96 MAGI2-AS3 MARCHF1 MCEE MCTP1 MEF2C MEGF9 MMRN1 MNDA MOB1B MPEG1 MPP1 MPP7 MS4A4A
MS4A6A MS4A7 MT1E MT1F MT1G MT1HL1 MT1X MTMR12 MYCT1 NEXN NFATC1 NFATC2 NFIL3 NIBAN1 NIPSNAP3A NLRP3 NPL NQO2 NUAK2 P2RX1 P2RY12 P2RY13 PAPSS2 PBLD PBX1
PDCD4 PDE5A PDK4 PELI2 PHPT1 PIGK PIKFYVE PLCL2 PPP2R1B PRKAR2B PRKCB PRKD3 PTGER4 PTPRC PTPRS RASSF2 RBP7 RGL1 RGS18 RGS2 RNASE2 RNASE6 RNF130 RNFT1 RPL23
RUBCNL S100A12 S100A8 S100A9 SAT2 SELL SELP SESN3 SGK1 SLC16A7 SMARCA2 SMARCD3 SNCA SNHG5 SNN SNRPN SNX30 SOAT1 SOS2 SPART SPTSSA SPX STAB1 STEAP4 SWT1
SYNE3 SYNM TACC1 TBC1D9 TBPL1 TCEAL8 TENT5C THBS1 TIAM1 TLR1 TLR2 TLR5 TM6SF1 TMEM150C TMEM170B TMTC1 TSPAN33 UBL3 VAV3 VEPH1 VNN2 WDSUB1 XBP1 ZHX1 ZMAT3
ZNF106 ZNF189 ZNF22

Gene set: pancreatic cancer DOID-1793 human GSE18670 sample 483
Study: GSE18670
